Set: BRD-K46056750_AZD-7762_HCC515_24_h_1.11_um
Species: Homo sapiens
Database: Harmonizome dataset LINCS L1000 CMAP Signatures of Differentially Expressed Genes for Small Molecules
Set type: small molecule perturbation
Association: gene-small molecule associations by differential expression of gene following small molecule perturbation
Measurement: gene expression by L1000 assay

Increased expression (128):
- COCH (cochlin)
- TMEM259 (transmembrane protein 259)
- GPX4 (glutathione peroxidase 4)
- PLPP1 (phospholipid phosphatase 1)
- CENPE (centromere protein E)
- IGL (immunoglobulin lambda locus)
- ITFG1 (integrin alpha FG-GAP repeat containing 1)
- FGB (fibrinogen beta chain)
- AQP3 (aquaporin 3 (Gill blood group))
- FOXO4 (forkhead box O4)
- HCAR3 (hydroxycarboxylic acid receptor 3)
- PKD1P1 (polycystin 1, transient receptor potential channel interacting pseudogene 1)
- BCL6 (BCL6 transcription repressor)
- SNAPC1 (small nuclear RNA activating complex polypeptide 1)
- PPP2R3C (protein phosphatase 2 regulatory subunit B''gamma)
- TFPI (tissue factor pathway inhibitor)
- HOXC6 (homeobox C6)
- DPP4 (dipeptidyl peptidase 4)
- BCL3 (BCL3 transcription coactivator)
- PSMB8 (proteasome 20S subunit beta 8)
- DMTF1 (cyclin D binding myb like transcription factor 1)
- ENPP2 (ectonucleotide pyrophosphatase/phosphodiesterase 2)
- LOC399491
- TENT5A (terminal nucleotidyltransferase 5A)
- ADM (adrenomedullin)
- FOS (Fos proto-oncogene, AP-1 transcription factor subunit)
- H1-2 (H1.2 linker histone, cluster member)
- GSTT1 (glutathione S-transferase theta 1)
- DAPK3 (death associated protein kinase 3)
- 1060P11.3
- LAMP1 (lysosome associated membrane protein 1)
- RHOB (ras homolog family member B)
- DDIT3 (DNA damage inducible transcript 3)
- TM4SF4 (transmembrane 4 L six family member 4)
- CDKN1C (cyclin dependent kinase inhibitor 1C)
- ATF3 (activating transcription factor 3)
- MGAM (maltase-glucoamylase)
- CLPTM1 (CLPTM1 regulator of GABA type A receptor forward trafficking)
- ASPM (assembly factor for spindle microtubules)
- TM7SF2 (transmembrane 7 superfamily member 2)
- CDCA4 (cell division cycle associated 4)
- H2AC11 (H2A clustered histone 11)
- KHDC4 (KH domain containing 4, pre-mRNA splicing factor)
- BSG (basigin (Ok blood group))
- EGR2 (early growth response 2)
- RAD9A (RAD9 checkpoint clamp component A)
- RELB (RELB proto-oncogene, NF-kB subunit)
- H2AC6 (H2A clustered histone 6)
- GADD45A (growth arrest and DNA damage inducible alpha)
- MAOA (monoamine oxidase A)
- KYNU (kynureninase)
- CHI3L1 (chitinase 3 like 1)
- FCGR1BP (Fc gamma receptor Ib, pseudogene)
- TSPAN4 (tetraspanin 4)
- NXF1 (nuclear RNA export factor 1)
- SNHG32 (small nucleolar RNA host gene 32)
- GADD45B (growth arrest and DNA damage inducible beta)
- VAMP1 (vesicle associated membrane protein 1)
- MUC1 (mucin 1, cell surface associated)
- TUFT1 (tuftelin 1)
- PTPRO (protein tyrosine phosphatase receptor type O)
- TXNIP (thioredoxin interacting protein)
- GOLGA8H (golgin A8 family member H)
- P4HTM (prolyl 4-hydroxylase, transmembrane)
- EPHX1 (epoxide hydrolase 1)
- BTG1 (BTG anti-proliferation factor 1)
- CITED2 (Cbp/p300 interacting transactivator with ED-rich tail 2)
- PAN2 (poly(A) specific ribonuclease subunit PAN2)
- BTG2 (BTG anti-proliferation factor 2)
- DHRS2 (dehydrogenase/reductase 2)
- NEU1 (neuraminidase 1)
- ZFP36 (ZFP36 zinc finger CCCH-type)
- GLA (galactosidase alpha)
- RSRP1 (arginine and serine rich protein 1)
- TNF (tumor necrosis factor)
- F13A1 (coagulation factor XIII A chain)
- SERPINI1 (serpin family I member 1)
- MYBPC1 (myosin binding protein C1)
- NCAPG (non-SMC condensin I complex subunit G)
- CFD (complement factor D)
- JUN (Jun proto-oncogene, AP-1 transcription factor subunit)
- KDM5B (lysine demethylase 5B)
- ENPEP (glutamyl aminopeptidase)
- RSRC2 (arginine and serine rich coiled-coil 2)
- NCAPD2 (non-SMC condensin I complex subunit D2)
- RBM47 (RNA binding motif protein 47)
- PAF1 (PAF1 component of Paf1/RNA polymerase II complex)
- TKTL1 (transketolase like 1)
- FGG (fibrinogen gamma chain)
- EGR1 (early growth response 1)
- NFKB2 (nuclear factor kappa B subunit 2)
- EZH2 (enhancer of zeste 2 polycomb repressive complex 2 subunit)
- MAP1LC3B (microtubule associated protein 1 light chain 3 beta)
- BRD2 (bromodomain containing 2)
- H1-10 (H1.10 linker histone)
- KLF5 (KLF transcription factor 5)
- PNRC1 (proline rich nuclear receptor coactivator 1)
- EIF1AY (eukaryotic translation initiation factor 1A Y-linked)
- TESC (tescalcin)
- CPD (carboxypeptidase D)
- HMMR (hyaluronan mediated motility receptor)
- ASNS (asparagine synthetase (glutamine-hydrolyzing))
- CAPN1 (calpain 1)
- TBC1D15 (TBC1 domain family member 15)
- KDM6B (lysine demethylase 6B)
- RBM39 (RNA binding motif protein 39)
- H2BC5 (H2B clustered histone 5)
- RPS4Y1 (ribosomal protein S4 Y-linked 1)
- CLASRP (CLK4 associating serine/arginine rich protein)
- PILRB (paired immunoglobin like type 2 receptor beta)
- CXCL5 (C-X-C motif chemokine ligand 5)
- PPM1D (protein phosphatase, Mg2+/Mn2+ dependent 1D)
- PIGG (phosphatidylinositol glycan anchor biosynthesis class G (EMM blood group))
- PPP1R15A (protein phosphatase 1 regulatory subunit 15A)
- SELENOP (selenoprotein P)
- DDX3Y (DEAD-box helicase 3 Y-linked)
- AKR1B10 (aldo-keto reductase family 1 member B10)
- H3C10 (H3 clustered histone 10)
- NEAT1 (nuclear paraspeckle assembly transcript 1)
- KCNJ15 (potassium inwardly rectifying channel subfamily J member 15)
- CLK4 (CDC like kinase 4)
- AGA (aspartylglucosaminidase)
- CCL5 (C-C motif chemokine ligand 5)
- CCNG2 (cyclin G2)
- FOSB (FosB proto-oncogene, AP-1 transcription factor subunit)
- KIF18A (kinesin family member 18A)
- AURKB (aurora kinase B)
- KIF14 (kinesin family member 14)

Decreased expression (115):
ETS2, PLBD1, LEF1, RNASE1, PIK3R1, TGFBR2, SMARCA2, IGFBP3, CHSY1, ALDH1A3, MAP3K5, SPON1, CNN3, RGS4, TNS1, TGFBI, ARL4C, IQGAP1, VOPP1, LAMC2, PMP22, EPHB2, TRAF5, IGFBP5, AEBP1,
ELK3, PLAT, PUDP, KHDRBS3, PGK1, SERPINA5, GPER1, MDK, ITGA6, PRSS3, SDC2, MMP12, WWTR1, CCND1, NPAS2, NES, TLCD3A, COL5A1, PSD3, SFRP1, RGS5, USP6NL, GREM1, MAP7, ME2,
TPM1, DUSP7, SPRY4, CDCP1, CCL2, CDH11, TBL1XR1, FXYD5, MCAM, ST6GAL1, WDR77, MSN, RPS6KA2, PGM1, OLFM4, PBX3, TFRC, FNBP1, NACC2, LAPTM5, TMEM123, CYTH1, PFKFB3, KCTD12, TGM2,
PSPH, PTBP3, SLC26A2, EPB41L2, TRIM2, GATA6, CPOX, RRM2, TRIB2, RBP1, DPYSL2, CXCL1, MUC16, PODXL, PRKACB, HEPH, TUBB6, DYNLT1, RGS1, GNPTAB, SLC35F2, ESRP1, AGPAT5, SERINC5, ECHDC3,
CD200, DESI2, PLA2G2A, SRGN, HSPA8, MX1, MBNL1, TRIM14, TBC1D4, MFAP5, GSTO1, PMEPA1, CELF2, THBS1, FABP5
